Organism: Homo sapiens
Source: Harmonizome dataset NIBR DRUG-seq U2OS MoA Box Gene Expression Profiles
Set type: drug perturbation
Association: gene-drug perturbation associations by differential expression of gene following drug perturbation
Measurement: gene expression by RNA-seq

Increased expression (487):
KRT17, HSPB1, CRYAB, MYL6, ID3, SELENOM, MFAP2, RHOC, SERF2, IL32, GUK1, STMN4, TNNT1, RABAC1, MYL2, HDAC5, FTL, MVP, ATP6V0B, DDAH2, VPS28, NFKBIA, TNIP1, GPC1, GPX4,
CKB, CLU, ELF3, KRT34, RPL18A, MYL9, RNASEK, SCAND1, SQSTM1, BIK, DNAJB2, MXRA8, RBP1, PTP4A3, PPP1R14B, TMEM52B, PHPT1, GABARAP, IL34, MDK, COX6B1, KRT6A, LTB, FSTL3, DEPP1,
RPL28, SH3BGRL3, PDZK1IP1, MAGED1, CD81, VAT1, RHOB, ZYX, YIF1A, GSTP1, KRT5, SFTPA2, TNF, MZT2A, KRT16, CALR, TAGLN2, GSDMD, TAGLN, PRDX5, GABARAPL1, HCFC1R1, ARF5, TRAF1, CSDC2,
PAFAH1B3, ALKBH7, C19orf33, SLC52A2, TMSB10, NEURL3, NNMT, OLFML3, MZT2B, OPTN, KRT75, PDLIM1, BLVRB, ITPA, LGALS1, AGXT, LMNA, CIB1, EFNA1, BDKRB1, REXO2, MMP14, KLF2, IGFBP6, CD151,
SSR4, MXD4, GRN, METRN, FES, SLC7A7, RFNG, ICAM1, NRBP1, RNF187, ABHD12, ILK, RIPOR1, UBC, SYNGR2, TNFRSF12A, CCL4, SERPINA6, PGLS, COX5B, CCL4L2, RPS9, KRTAP2-3, CYB5R3, RPS19,
HYAL2, TSPO, TRIP6, SELENOW, TMEM160, CDA, SERINC2, HRNR, CLTB, MYDGF, BABAM2, CARHSP1, STEAP3, MSLN, HGS, RRAS, APOBEC3B, CDK2AP2, NDUFA3, RRAD, RELB, BIRC3, RPLP1, STARD10, ALPL,
DOK7, RALY, P4HB, NOP53, AP2M1, TUBA1A, TP53I3, DAPP1, URGCP-MRPS24, S100A9, GNB2, NDUFS8, KRTAP3-1, RPS15, SHISA5, CTSS, SNF8, LAMTOR1, MFSD12, MCRIP1, MAGED2, FAM89B, DGAT1, CLIC3, TAX1BP3,
KCNQ1, UBXN6, COMTD1, ZNHIT1, KIF3C, FKBP2, FOSL2, TBCB, PRAF2, ARRDC1, NDUFA11, ABHD4, IGFBP5, LCN2, C1orf198, FIS1, GIT1, SSC4D, CDKN1C, CSRP3, DDX41, TGFB1I1, RPLP2, TAPBP, SGPP2,
FBXW5, GADD45B, ARPC1B, LOXL1, GET3, MYO1F, CLEC11A, POMZP3, TGM1, RPL15, LAGE3, RPS2, SOD2, SDC3, NDUFB7, MAP7D1, ROMO1, MMP24, FAM50A, MINDY4, TMC8, ACTG1, SYNGR1, IER3, PCBP4,
CREB3L4, GMPR, MICALL1, OAZ1, WNT10A, TMEM208, RPL37A, MAPKAPK3, PPP1CA, ST6GALNAC4, AKR1D1, C3, MYADM, PDXK, ISG15, ARPC4-TTLL3, SPSB1, HMG20B, SCNN1A, PDLIM7, TMEM134, ARID5A, EMP3, HLA-A, YPEL3,
TCTA, OLFML2A, PDLIM4, SEC14L2, TCIM, PTOV1, DRD2, MB, LRRC8A, CAPNS1, MARCKSL1, ETNK2, TOM1, GRINA, WBP1, LOXL4, KRT81, A1BG, STX10, CLDN4, PINK1, ERG28, BLOC1S1, SUN3, PRSS8,
SLC25A39, SLC29A4, TIMM17B, JSRP1, CHPF, ELOB, BAD, MS4A15, B3GAT3, MFGE8, MLF2, SERPINE1, GPR37L1, RNASEH2A, TMEM120A, PALM, NME4, TMEM219, CACNB3, RABGGTA, PTPRH, CRB3, SREBF2, HYOU1, NME3,
SYNGR3, CERCAM, C8orf82, WNT6, TRAF4, BMP1, MGAT4B, KLHDC3, CGB3, TRAPPC6A, CASQ1, AGPAT2, JUP, PCSK7, S100A3, MRPL13, UBA52, CSRP1, PSMD3, EPHB4, GNG4, SLC6A4, PPIB, COX8A, TRIM29,
HSD17B10, RPL18, GSN, NDUFA13, UBL7, TNFRSF9, KRT8, SHF, CNN1, IDH2, PSMG3, EXT1, CYBC1, POLD4, LIMK2, CTSL, S100A6, MIEN1, CREB3L1, ANXA8L1, SLC33A2, DLGAP4, SH2D3C, LMNB2, FAU,
LRP10, SNTA1, ZC3H12A, MFAP5, RAB1B, REX1BD, MAPK8IP1, PLCD1, C8orf33, HMOX1, NINJ1, SAA2, CGB8, MVD, NFKB2, CTSD, ABTB2, DHCR7, FCGRT, WNT9A, GPR137, RAB15, SCRN2, C5orf46, GLIPR2,
PLXNB2, IGFL2, PRDX2, RPS11, TTLL1, CDR2L, DGCR6L, MPST, PRR36, FADS2, PKIG, ECI1, RHBDF2, MAZ, IGFL1, HLA-E, JUND, ATP13A1, ECH1, CLIC1, IDH3G, SLC29A2, IKBKE, GPSM1, WNT4,
MAP2K2, SDC4, MROH1, PLD5, MPP3, HTR3A, LY6E, RPS5, RAB5B, SSNA1, MGST3, PPP1R15A, AMPD2, BCAN, LINC02762, BCL7C, ZNF358, PLEC, ADGRB2, MMP9, DGKD, NAA38, SLC3A2, PER1, SCAMP2,
AGTRAP, UBXN1, SLC2A6, EDN2, CAVIN1, DVL1, CACFD1, EDF1, PIP4P1, PLEKHM2, OST4, CST2, TECR, SLC25A22, METTL26, LSR, SELPLG, PSORS1C1, TIMP3, WBP1L, CARD19, LRRC41, COL1A1, FDFT1, CRYBG2,
SERPING1, FBXL15, EGFL7, CTIF, RASA4B, CCDC28B, GDPD5, ACAP1, UQCRC1, ZSWIM1, PPP2R5B, PSD4, HLA-C, CNFN, GPR176, SH3D19, SYNPO, ARHGAP1, COL6A2, CCN4, KIFC2, MAB21L4, DCTN2, RHOA, RARRES2,
CTXN1, ATP6V1F, SEMA7A, RCE1, EIF3G, BMF, TMEM44, CLSTN3, GPAA1, PHLDA3, PHETA1, GP6

Decreased expression (346):
MYEOV, COTL1, TGM2, GLRX, ID1, RAN, ETV5, RRM2, IL18, MTHFD2, TYMS, FOXD1, MCM3, ETV4, PCLAF, EPHA2, KCNN4, AMIGO2, LRRC37B, HSP90AB1, CCN2, CYTL1, CAPN2, FHL2, NPM1,
ITGB5, ADORA2B, TXNRD2, YBX1, SNX5, PCLO, SPRED2, PHLDA1, DNAJC5, RPL5, TARDBP, HMGA2, RHNO1, CYCS, UBE2E3, TAF9, HNRNPA2B1, RXYLT1, ARHGAP11A, TPT1, TAF1D, VIM, ABCC3, CAV1, CCT5,
HSPD1, PSAT1, EMP1, PPP1CC, ZNF404, LTO1, IPO11, MAGEA1, HSPE1, HNRNPAB, HSP90AA1, SNAPC1, NUDT15, YBX3, ANP32B, PGK1, RRS1, LAMA1, CBFB, PTMA, GINS3, MAGEA3, CKAP2L, GGCT, HNRNPD,
SLC25A21, TCP1, TOMM5, ABI2, EML4, TRIP13, HNRNPF, ORC6, TMEM41A, CCT4, CKLF-CMTM1, HSPA8, IFNGR2, HMGA1, TGFBR2, TOPBP1, RPL12, IMMT, MTHFD1, EEF1A1, CDKN3, PCID2, SERTAD4, NCOR1, FOSL1,
CENPF, SRSF3, TFDP1, ANAPC5, DNAJA1, HNRNPM, MSANTD3, TTL, TLR4, TOP2A, PDCD5, DNAJC19, RPS12, ARHGEF28, COA3, KTN1, IQCC, MGME1, CPSF2, TUBG1, CDCA5, SRBD1, MT2A, HNRNPC, UQCRH,
MCUR1, BCCIP, LSM3, CLCN3, PPA1, FEN1, PRAME, PRDX3, MLPH, ASPH, CKS1B, SLC25A5, EIF3I, PRPF38B, SDR42E1, EZH2, DCBLD2, OIP5, BOD1, UCK2, RPS8, PRNP, NME1, CHCHD2, RPS4X,
TFRC, LSM5, IPO4, RPL4, MAGEA4, ST13, SRFBP1, YY1, ESD, PRKDC, MFSD2B, HOXA11, HNRNPDL, RBM3, DIAPH3, MAGEB2, SF3A3, SLC43A3, SMG9, UXT, WRNIP1, TXN2, GFM2, GART, ICMT,
CCT6A, EIF2S2, RPS3A, TCF7L2, TUBA1B, TRIR, ADGRA3, SERBP1, SMIM29, NDUFAF2, CACYBP, CDK4, MCM6, XPO1, RANBP1, TCERG1, CSDE1, ELAVL1, SNRPG, USP1, SLBP, ATP5F1A, RPL7, HNRNPU, PKP4,
REEP3, PAICS, CENPL, ZNF283, ENTPD5, PPP4R3B, PFDN2, PRPSAP1, MFSD2A, TUBB4B, AK5, LDHB, TMCO1, GALNT14, RFWD3, EBNA1BP2, C12orf75, ERH, SF3B3, SHC1, GINS2, POLR1A, PSRC1, CD44, NBEAL1,
PDP2, KRIT1, NOP58, STAU1, CCT2, DDX1, WBP11, EIF3B, NDUFAF8, CDH4, IPO7, ABCE1, SMAD5, UQCRFS1, CACNA2D4, SAV1, MPC1, MT1H, THUMPD3, CISD1, VAPB, WDR77, RPRD1A, BLOC1S6, DNMT1,
SLTM, SLC25A15, TXNL4A, SET, KPNB1, PABPC4, RPL17-C18orf32, DKC1, CPE, SUMO2, GTF3A, NPM3, HINT1, ATP6V1G1, KIF18B, HNRNPA1, TIMM9, PLK4, WDHD1, MAGEF1, SLC25A26, NR2F2, CENPN, CAV2, TUT4,
AASDHPPT, AP3M2, RAB5IF, DTL, CCDC34, DDX56, BCL2L1, PLAUR, MRPL46, DUT, PWWP2A, CALM1, IKBIP, KLHL4, RASGRF1, CMSS1, SEPTIN7, PER3, GOLGA7, DNAJA2, SRSF2, GCLC, AMZ2, OSTC, CDC6,
MRPS18B, HOXA10, AFMID, MRFAP1, PPIL1, PNO1, PRAG1, CUL3, SNU13, USP13, DHRS2, UQCRB, MRPL32, CFH, F2R, PUS1, RPL11, RBM18, POLE4, NAT10, FICD, SNRPC, ESCO2, CLPTM1L, BBS1,
MPRIP, GLRX2, CCNB1IP1, ANKRD10, CCDC6, MSH6, STX18, RPL6, MED10, BZW2, CARNMT1, BMP4, RNF11, PRPF38A, PPM1G, NF2, PSMA1, FJX1, CERS6, SMYD2, TTI1

Set: BC-33-BM51_10uM
Dose=10uM, 5-fluoro-2-(2-fluoro-4-methylsulfanylanilino)-N-[(2S)-2-hydroxypropoxy]-1-methyl-6-oxopyridine-3-carboxamide, Mitogen-Activated Protein (MAP) Kinase Kinase (MEK) Inhibitors;Inhibitors of Signal Transduction Pathways targeting MAP2K7 (Novartis, 16666652)
Link: https://pubchem.ncbi.nlm.nih.gov/compound/16666652
